Hexylresorcinol_COLO 205
Homo sapiens, Harmonizome dataset Tahoe Therapeutics Tahoe 100M Perturbation Atlas

Hexylresorcinol perturbation in COLO 205 cell line (Tahoe Therapeutics)

Set type: drug perturbation
Association: gene-drug perturbation associations by differential expression of gene following drug perturbation
Measurement: gene expression by RNA-seq

Increased expression (100):
- LCN2 (lipocalin 2)
- TPT1 (tumor protein, translationally-controlled 1)
- B2M (beta-2-microglobulin)
- C6orf132 (chromosome 6 open reading frame 132)
- IFI6 (interferon alpha inducible protein 6)
- HLA-B (major histocompatibility complex, class I, B)
- B4GALT5 (beta-1,4-galactosyltransferase 5)
- EPSTI1 (epithelial stromal interaction 1)
- STAT1 (signal transducer and activator of transcription 1)
- TNFRSF21 (TNF receptor superfamily member 21)
- H1-0 (H1.0 linker histone)
- PARP14 (poly(ADP-ribose) polymerase family member 14)
- ELF3 (E74 like ETS transcription factor 3)
- PARP4 (poly(ADP-ribose) polymerase family member 4)
- MX2 (MX dynamin like GTPase 2)
- MT2A (metallothionein 2A)
- MAN1A1 (mannosidase alpha class 1A member 1)
- IFNGR1 (interferon gamma receptor 1)
- XAF1 (XIAP associated factor 1)
- NCKAP5 (NCK associated protein 5)
- SLC12A2 (solute carrier family 12 member 2)
- TXNIP (thioredoxin interacting protein)
- GPRC5A (G protein-coupled receptor class C group 5 member A)
- ETV6 (ETS variant transcription factor 6)
- LIMA1 (LIM domain and actin binding 1)
- RNF43 (ring finger protein 43)
- KLF5 (KLF transcription factor 5)
- MYO1E (myosin IE)
- STK24 (serine/threonine kinase 24)
- MEIS2 (Meis homeobox 2)
- SPATS2L (spermatogenesis associated serine rich 2 like)
- KLF6 (KLF transcription factor 6)
- ITGA2 (integrin subunit alpha 2)
- NRIP1 (nuclear receptor interacting protein 1)
- ST14 (ST14 transmembrane serine protease matriptase)
- PTBP3 (polypyrimidine tract binding protein 3)
- WSB1 (WD repeat and SOCS box containing 1)
- TMEM62 (transmembrane protein 62)
- CPEB4 (cytoplasmic polyadenylation element binding protein 4)
- ACTN4 (actinin alpha 4)
- NFKBIZ (NFKB inhibitor zeta)
- APOL1 (apolipoprotein L1)
- FOXP1 (forkhead box P1)
- ZMYND8 (zinc finger MYND-type containing 8)
- RNF213 (ring finger protein 213)
- PLAUR (plasminogen activator, urokinase receptor)
- USP54 (ubiquitin specific peptidase 54)
- TC2N (tandem C2 domains, nuclear)
- TMSB10 (thymosin beta 10)
- RPL7L1 (ribosomal protein L7 like 1)
- EFNB2 (ephrin B2)
- ATP10B (ATPase phospholipid transporting 10B (putative))
- MUC13 (mucin 13, cell surface associated)
- RIGI (RNA sensor RIG-I)
- CTNND1 (catenin delta 1)
- DDX17 (DEAD-box helicase 17)
- RPL11 (ribosomal protein L11)
- SP100 (SP100 nuclear body protein)
- IRF2BP2 (interferon regulatory factor 2 binding protein 2)
- RRBP1 (ribosome binding protein 1)
- TRERF1 (transcriptional regulating factor 1)
- PTPRF (protein tyrosine phosphatase receptor type F)
- ARL6IP1 (ARL6 interacting reticulophagy regulator 1)
- DDX5 (DEAD-box helicase 5)
- IFIH1 (interferon induced with helicase C domain 1)
- ASPH (aspartate beta-hydroxylase)
- MT1X (metallothionein 1X)
- LRCH1 (leucine rich repeats and calponin homology domain containing 1)
- VCL (vinculin)
- PGK1 (phosphoglycerate kinase 1)
- IFIT3 (interferon induced protein with tetratricopeptide repeats 3)
- ERC2 (ELKS/RAB6-interacting/CAST family member 2)
- GCC2 (GRIP and coiled-coil domain containing 2)
- CTNNB1 (catenin beta 1)
- RABGAP1L (RAB GTPase activating protein 1 like)
- RPS24 (ribosomal protein S24)
- SHB (SH2 domain containing adaptor protein B)
- PLCB1 (phospholipase C beta 1)
- RPS19 (ribosomal protein S19)
- SNTB1 (syntrophin beta 1)
- NT5C2 (5'-nucleotidase, cytosolic II)
- NAALADL2 (N-acetylated alpha-linked acidic dipeptidase like 2)
- GAPDH (glyceraldehyde-3-phosphate dehydrogenase)
- ZNFX1 (zinc finger NFX1-type containing 1)
- EPCAM (epithelial cell adhesion molecule)
- RSAD2 (radical S-adenosyl methionine domain containing 2)
- RPL12 (ribosomal protein L12)
- PTGR1 (prostaglandin reductase 1)
- LPP (LIM domain containing preferred translocation partner in lipoma)
- TRIM56 (tripartite motif containing 56)
- YWHAZ (tyrosine 3-monooxygenase/tryptophan 5-monooxygenase activation protein zeta)
- S100A10 (S100 calcium binding protein A10)
- TM4SF1 (transmembrane 4 L six family member 1)
- MAP2K6 (mitogen-activated protein kinase kinase 6)
- MX1 (MX dynamin like GTPase 1)
- RPL18 (ribosomal protein L18)
- H3-3B (H3.3 histone B)
- RUNX1 (RUNX family transcription factor 1)
- NCOA7 (nuclear receptor coactivator 7)
- MECOM (MDS1 and EVI1 complex locus)

Decreased expression (100):
- MBNL2 (muscleblind like splicing regulator 2)
- INTS6 (integrator complex subunit 6)
- P4HB (prolyl 4-hydroxylase subunit beta)
- LYZ (lysozyme)
- PDIA3 (protein disulfide isomerase family A member 3)
- RAB7A (RAB7A, member RAS oncogene family)
- FTH1 (ferritin heavy chain 1)
- FNDC3B (fibronectin type III domain containing 3B)
- ZCCHC7 (zinc finger CCHC-type containing 7)
- IGFBP3 (insulin like growth factor binding protein 3)
- SCD (stearoyl-CoA desaturase)
- FOS (Fos proto-oncogene, AP-1 transcription factor subunit)
- MORF4L2 (mortality factor 4 like 2)
- FNIP1 (folliculin interacting protein 1)
- ZSWIM6 (zinc finger SWIM-type containing 6)
- DNAJC3 (DnaJ heat shock protein family (Hsp40) member C3)
- GOLGB1 (golgin B1)
- HMGCS1 (3-hydroxy-3-methylglutaryl-CoA synthase 1)
- ARF4 (ARF GTPase 4)
- COG6 (component of oligomeric golgi complex 6)
- SEC31A (SEC31 homolog A, COPII component)
- RBCK1 (RANBP2-type and C3HC4-type zinc finger containing 1)
- ANXA2 (annexin A2)
- GMDS (GDP-mannose 4,6-dehydratase)
- ARHGEF38 (Rho guanine nucleotide exchange factor 38)
- COPA (coat protein complex I subunit alpha)
- MGAT5 (alpha-1,6-mannosylglycoprotein 6-beta-N-acetylglucosaminyltransferase)
- BCLAF1 (BCL2 associated transcription factor 1)
- UBC (ubiquitin C)
- SPDYA (speedy/RINGO cell cycle regulator family member A)
- TSC22D2 (TSC22 domain family member 2)
- MAGT1 (magnesium transporter 1)
- NPSR1 (neuropeptide S receptor 1)
- ARIH1 (ariadne RBR E3 ubiquitin protein ligase 1)
- CCNL1 (cyclin L1)
- N4BP2L2 (NEDD4 binding protein 2 like 2)
- SEC24A (SEC24 homolog A, COPII component)
- SYNE2 (spectrin repeat containing nuclear envelope protein 2)
- DNAJC15 (DnaJ heat shock protein family (Hsp40) member C15)
- HSPA9 (heat shock protein family A (Hsp70) member 9)
- PLA2G2A (phospholipase A2 group IIA)
- FOSB (FosB proto-oncogene, AP-1 transcription factor subunit)
- EZR (ezrin)
- RABGEF1 (RAB guanine nucleotide exchange factor 1)
- SRP54 (signal recognition particle 54)
- SREBF2 (sterol regulatory element binding transcription factor 2)
- VEGFA (vascular endothelial growth factor A)
- IRF1 (interferon regulatory factor 1)
- HM13 (histocompatibility minor 13)
- ERO1A (endoplasmic reticulum oxidoreductase 1 alpha)
- PKM (pyruvate kinase M1/2)
- NDRG1 (N-myc downstream regulated 1)
- DDIT3 (DNA damage inducible transcript 3)
- GOLGA4 (golgin A4)
- MCL1 (MCL1 apoptosis regulator, BCL2 family member)
- GFPT1 (glutamine--fructose-6-phosphate transaminase 1)
- UFM1 (ubiquitin fold modifier 1)
- P4HA1 (prolyl 4-hydroxylase subunit alpha 1)
- PLSCR2 (phospholipid scramblase 2)
- SCFD1 (sec1 family domain containing 1)
- LMO7 (LIM domain 7)
- EGR1 (early growth response 1)
- HNRNPC (heterogeneous nuclear ribonucleoprotein C)
- RAB1A (RAB1A, member RAS oncogene family)
- NUP58 (nucleoporin 58)
- CLTC (clathrin heavy chain)
- GOSR2 (golgi SNAP receptor complex member 2)
- MLEC (malectin)
- PADI1 (peptidyl arginine deiminase 1)
- TTC3 (tetratricopeptide repeat domain 3)
- VMP1 (vacuole membrane protein 1)
- SPAG9 (sperm associated antigen 9)
- UBAP2 (ubiquitin associated protein 2)
- NEDD9 (neural precursor cell expressed, developmentally down-regulated 9)
- BIRC6 (baculoviral IAP repeat containing 6)
- RAB10 (RAB10, member RAS oncogene family)
- PARD3 (par-3 family cell polarity regulator)
- AP1G1 (adaptor related protein complex 1 subunit gamma 1)
- ACBD3 (acyl-CoA binding domain containing 3)
- SSH2 (slingshot protein phosphatase 2)
- CANX (calnexin)
- SCARB1 (scavenger receptor class B member 1)
- BRD2 (bromodomain containing 2)
- SPTY2D1 (SPT2 chromatin protein domain containing 1)
- SEC16A (SEC16 homolog A, endoplasmic reticulum export factor)
- EIF2AK3 (eukaryotic translation initiation factor 2 alpha kinase 3)
- PGM3 (phosphoglucomutase 3)
- FDPS (farnesyl diphosphate synthase)
- PDLIM5 (PDZ and LIM domain 5)
- RAB6A (RAB6A, member RAS oncogene family)
- UBA6 (ubiquitin like modifier activating enzyme 6)
- PDXDC1 (pyridoxal dependent decarboxylase domain containing 1)
- HSP90B1 (heat shock protein 90 beta family member 1)
- HERPUD1 (homocysteine inducible ER protein with ubiquitin like domain 1)
- HSP90AA1 (heat shock protein 90 alpha family class A member 1)
- UGDH (UDP-glucose 6-dehydrogenase)
- ANKHD1 (ankyrin repeat and KH domain containing 1)
- PIK3C2A (phosphatidylinositol-4-phosphate 3-kinase catalytic subunit type 2 alpha)
- SLC38A2 (solute carrier family 38 member 2)
- NABP1 (nucleic acid binding protein 1)
